Gene list: Pten KO mouse GSE64302 sample 2880
Species: Mus musculus
Database: Enrichr library Gene Perturbations from GEO
Study: GSE64302
Set type: genes differentially expressed after knockdown, knockout, mutation or overexpression of the named gene
Resource: http://www.ncbi.nlm.nih.gov/geo/

Up-regulated or higher (336):
2010109K09Rik 2310076G05Rik 2810043O03Rik 3110039M20Rik 5430404G13Rik 5830408B19Rik 6720422M22Rik 8430408J09Rik 9230114K14Rik 9930031P18Rik A830029E22Rik Abca1 Abtb3 Adam8 Adamts4 Adcy7 Aga Agtr2 Ahnak2 AI593442 AI594671 Akr1b8 Akr1c14 Amacr Ang
Angptl2 Angptl7 Ankrd37 Ankrd6 Ano3 Apol7a Apol9b Arap2 Areg Arhgap20 Arrdc4 Asb5 Atl1 Atosa AU016916 AU018740 BC065403 Bmal2 Bmp2 Bnc2 Bnip3 Btg2 C1ql3 C1qtnf2 Cask
Casp12 Casp4 Ccdc122 Ccdc3 Ccl11 Ccl12 Ccl2 Ccl5 Ccl7 Ccl8 Cd1d1 Cd38 Cd53 Cd55 Cd59a Cd68 Cda Cdh13 Cdkn2a Celf4 Celf5 Ch25h Chl1 Cldn1 Clec2d
Col18a1 Cpa4 Cpeb2 Cpm Cpxm1 Cpz Crabp2 Crct1 Ctsk Cxcl1 Cxcl10 Cxcl5 Cxcr6 Ahrr Cyria Cytip D15Wsu126e D19Ertd409e D2Ertd612e D530037H12Rik D5Wsu152e Dach2 Dcn Dcxr Ddx60
Dio2 Diras2 Dkk2 Dpt Dtx3l Ecm1 Edil3 Egr2 Eif2s1 Enpp1 Ereg Esm1 Etfrf1 Fam177a Fam43a Fgl2 Fhod3 Fos Foxg1 Fpgt Frk Galnt7 Gap43 Gbe1 Gbp10
Gbp2 Gbp3 Gbp6 Gbp7 Rgs16 Gfra1 Gm13238 GM19858 Gpr149 Grb14 Grem1 Gsto2 Gvin1 Gzmd Gzme H2ac25 H2bc13 H2bc4 H3c14 H3c15 H3c4 H4c2 H4c3 H4c8 H60a
Havcr2 Helz2 Hoatz Hopx Hoxa13 Hoxd11 Hoxd12 Hoxd13 Hspa1a Hspa1b Htra1 Ifi202b Ifi205 Ifi211 Ifi35 Ifi44 Ifi47 Ifih1 Ifit1 Ifit1bl1 Ifit2 Ifit3 Igtp Iigp1 Il18rap
Il1rl1 Il33 Il7 Inhbb Iqgap2 Irf7 Irf9 Irgm1 Irgm2 Isg15 Itga7 Itgb2 Itgbl1 Kcnj15 Klhdc1 Lancl3 Layn Lce3a Lclat1 Lgals3bp Lhx2 Lipa Lipo1 LOC100505062 LOC381765
LOC75771 Lrig1 Lrp11 Lrrc15 Lrrn4cl Ltc4s Lum Fez1 Mab21l3 Macc1 Mamdc2 Man1a Mapk13 Matn2 Mcpt8 Mcub Mdm2 Mfap3l Mfap5 Mid1 Mlkl Mmp10 Mmp12 Mmp19 Mmp1a
Mmp3 Mndal Mr1 Mycn Nabp1 Nfkbiz Nmnat2 Nnmt Nqo1 Nrep Ntn4 Oasl1 Oasl2 Ociad2 Olr1 Paip1 Pak3 Parp10 Parp12 Parp9 Pbp2 Pcdha2 Pcdhb17 Pcdhb21 Pcdhb22
Pdgfd Penk Perp Phf11d Pierce1 Pik3r3 Pisd-ps1 Pla2g7 Pmaip1 Ppbp Prl2c2 Procr Prom1 Pros1 Prr16 Prr32 Ptgfr Ptgs1 Ptgs2 Ptk2b Ptprv Pygl Rab30 Rbm45 Rcan1
Rgs2 Rida Rsad2 Rtp4 Samd12 Samd9l Scn3b Selenop Serpina3n Serpinb1a Serpinb2 Sesn3 Sh3bgrl2 Slc14a1 Slc16a12 Gda Slc2a9 Slc67a2 Slit3 Sod3 Spock3 Sprr1a Sprr2k Stambpl1 Stk17b
Stmn2 Stom Sytl1 Tbx4 Tcfl5 Tcim Tenm4 Tfap2a Tfpi2 Tgtp1 Tmem14a Tmem35a Tmem45a Tmem74 Tnc Tnfaip6 Tnfrsf23 Tnn Tph2 Trim12c Trim16 Trim2 Trim21 Trim30a Trp53inp1
Ttc9 Txnip Ugt1a10 Uqcr10 Usp18 Vav3 Vstm2a Xaf1 Ypel5 Zfp979 Zswim6

Down-regulated or lower (264):
Tbx2, Kntc1, Pkdcc, Sqle, Scd1, Ube2c, Meox1, Elovl6, Krt19, Pbk, Arhgef26, Dhcr7, Col14a1, Smc4, Mylpf, Slc26a7, Hoxa5, Dnph1, Zfp395, Sncg, Slc1a6, Nnat, Col11a1, Arxes2, Chodl,
Prl3a1, Spc24, Vegfb, Hmgcs1, Epas1, Lss, Actc1, Il1rn, Rassf7, Cdk1, Mcm3, Eln, Gpm6a, Lrrn4, Klhl30, Slc29a1, Plin4, Paqr4, Des, Npr3, Ccl9, Depdc1b, Svep1, Hoxb6, Hmgb3,
Ncapg, Slc7a3, Tnnt2, Tinagl1, Cdc6, Smad6, Cnmd, Fmod, Pcdh20, Mki67, Tnnt1, Agtr1b, Tns2, Foxc1, Anpep, Agtr1a, Ndc80, Samd1, Itga1, Isyna1, Hrct1, Hapln1, Acan, Cdca8, Myom1,
Acsl3, Stil, Afap1l2, Trpv4, Csrp2, Insig1, Sema3b, Tcof1, Dlk1, Bex4, S100b, Ibsp, Itih5, Akap12, Msmo1, Lpl, Foxp2, Atp10a, Usp11, H2ac23, Uncx, Pdgfrb, Mad2l1, Birc5, Apoe,
Aldh1a1, Foxc2, Bmp4, Tm7sf2, Cbr2, Mvd, Lbr, Upk1b, Ebf2, Wnt10a, Klf15, Cyp51, Gper1, Cpb1, Ptgis, Krt7, Tk1, Eno3, Fads2, Mest, Slc35f1, Espl1, Hoxb9, Plac9, Atoh8,
Fabp7, 6230424C14Rik, Thbs4, Kif22, Fndc3c1, Bmp5, Pappa2, Prr5, Ildr2, Arxes1, Zcchc3, Megf10, Aurkb, D930003E18Rik, Islr, Matn3, Adgrl4, Nuf2, Rdh11, E2f7, Col10a1, Zic1, Gjb2, Oip5, Mdk,
Fasn, Foxm1, Sema3e, Nherf1, Bex2, Pimreg, Emcn, Rgs5, Mia, Otor, Trim47, Cadm4, Arhgap36, Dnmt1, Cdkn1b, Nog, Smoc1, C1qtnf3, Id1, Myh3, Slc4a10, Comp, Rgs4, Mcam, Ccnb1, Sox6,
Cdca5, Dancr, Rab26os, Ctla2a, Hoxa7, Pcsk6, Myog, Snai1, Pparg, Pth1r, Plk1, Bex1, Foxd1, Ccna2, Srebf1, Pmvk, Myl7, Myl1, Col9a1, Cxxc5, Cdc25b, Lmnb2, Rspo1, Ctdspl, Kazald1,
Fndc4, Fxyd6, Sox2, Dhcr24, Paox, Lrfn4, Dlx5, Ngfr, Lrrc75b, Klk10, Mical1, Olfml2b, Igfbp2, Lmo7, Col8a2, Ncapg2, Slc38a4, Col2a1, Kcna5, Cdkn1c, Fbxo5, Shcbp1, Clec14a, Ackr3, Stard8,
Sim2, Klk8, Nes, Rarres1, Omd, Ect2, Hoxb5, Plp1, Chtf18, Serpinb6b, D430019H16Rik, Stmn1, Uhrf1, Tnni1, Pitx2, Phpt1, AA386476, Fgfr2, Gpc3, Gdf10, Vat1, Asb4, Idi1, Ifitm1, Cdc25c,
Blm, Lmnb1, Pdlim4, Gucy1b1, Upk3b, Stard4, Sfrp2, Cytl1, Cdkn3, Lig1, Enpep, Krt18, Ccdc68
